CA-074
Homo sapiens, Enrichr library Proteomics Drug Atlas 2023

Set type: proteins whose abundance changes after treatment with a compound
Resource: https://www.nature.com/articles/s41587-022-01539-0

Up-regulated or higher (146):
- LAPTM4A (lysosomal protein transmembrane 4 alpha)
- KBTBD11 (kelch repeat and BTB domain containing 11)
- FXR1 (FMR1 autosomal homolog 1)
- UQCRH (ubiquinol-cytochrome c reductase hinge protein)
- RNF181 (ring finger protein 181)
- CHURC1 (churchill domain containing 1)
- ID1 (inhibitor of DNA binding 1)
- CHTF8 (chromosome transmission fidelity factor 8)
- SLC25A25 (solute carrier family 25 member 25)
- SLC61A1 (solute carrier family 61 member 1)
- YBEY (ybeY metalloendoribonuclease)
- HNRNPU (heterogeneous nuclear ribonucleoprotein U)
- AMOTL2 (angiomotin like 2)
- METAP1D (methionyl aminopeptidase type 1D, mitochondrial)
- CRTC3 (CREB regulated transcription coactivator 3)
- ARHGAP22 (Rho GTPase activating protein 22)
- MT2A (metallothionein 2A)
- KLHL23 (kelch like family member 23)
- RNF113A (ring finger protein 113A)
- NFIB (nuclear factor I B)
- ZNF33A (zinc finger protein 33A)
- PAH (phenylalanine hydroxylase)
- RAPGEF5 (Rap guanine nucleotide exchange factor 5)
- ZBED5 (zinc finger BED-type containing 5)
- COBL (cordon-bleu WH2 repeat protein)
- ANKRD16 (ankyrin repeat domain 16)
- SERPINE1 (serpin family E member 1)
- RUNX2 (RUNX family transcription factor 2)
- CADPS2 (calcium dependent secretion activator 2)
- SASS6 (SAS-6 centriolar assembly protein)
- KDM6B (lysine demethylase 6B)
- ZFAT (zinc finger and AT-hook domain containing)
- SET (SET nuclear proto-oncogene)
- YDJC (YdjC chitooligosaccharide deacetylase homolog)
- PRKAA2 (protein kinase AMP-activated catalytic subunit alpha 2)
- MKRN3 (makorin ring finger protein 3)
- COX11 (cytochrome c oxidase copper chaperone COX11)
- GABPB1 (GA binding protein transcription factor subunit beta 1)
- ENKD1 (enkurin domain containing 1)
- BCL6 (BCL6 transcription repressor)
- DKK1 (dickkopf Wnt signaling pathway inhibitor 1)
- TTLL4 (tubulin tyrosine ligase like 4)
- FAM171A1 (family with sequence similarity 171 member A1)
- PPP1R11 (protein phosphatase 1 regulatory inhibitor subunit 11)
- TTN (titin)
- REV3L (REV3 like, DNA directed polymerase zeta catalytic subunit)
- F3 (coagulation factor III, tissue factor)
- NBEAL1 (neurobeachin like 1)
- NDFIP2 (Nedd4 family interacting protein 2)
- ZNF724 (zinc finger protein 724)
- BRF2 (BRF2 general transcription factor IIIB subunit)
- IGF1R (insulin like growth factor 1 receptor)
- MTHFR (methylenetetrahydrofolate reductase)
- ADM (adrenomedullin)
- PAFAH2 (platelet activating factor acetylhydrolase 2)
- ARL15 (ARF like GTPase 15)
- TBC1D2B (TBC1 domain family member 2B)
- EAF1 (ELL associated factor 1)
- RARA (retinoic acid receptor alpha)
- RCHY1 (ring finger and CHY zinc finger domain containing 1)
- ZMYM5 (zinc finger MYM-type containing 5)
- RNF187 (ring finger protein 187)
- CEP89 (centrosomal protein 89)
- HAL (histidine ammonia-lyase)
- ASB7 (ankyrin repeat and SOCS box containing 7)
- RFX3 (regulatory factor X3)
- ZNF483 (zinc finger protein 483)
- SH2B2 (SH2B adaptor protein 2)
- LYSMD2 (LysM domain containing 2)
- UPRT (uracil phosphoribosyltransferase homolog)
- SSNA1 (SS nuclear autoantigen 1)
- NEMP1 (nuclear envelope integral membrane protein 1)
- ARHGAP44 (Rho GTPase activating protein 44)
- DZIP3 (DAZ interacting zinc finger protein 3)
- KLK6 (kallikrein related peptidase 6)
- CCDC174 (coiled-coil domain containing 174)
- TSC22D2 (TSC22 domain family member 2)
- MMP14 (matrix metallopeptidase 14)
- CPEB2 (cytoplasmic polyadenylation element binding protein 2)
- EPDR1 (ependymin related 1)
- LRP5 (LDL receptor related protein 5)
- TSNARE1 (t-SNARE domain containing 1)
- TIMP3 (TIMP metallopeptidase inhibitor 3)
- SDHAF3 (succinate dehydrogenase complex assembly factor 3)
- CTSH (cathepsin H)
- ZC3H6 (zinc finger CCCH-type containing 6)
- HHEX (hematopoietically expressed homeobox)
- USP31 (ubiquitin specific peptidase 31)
- IGFBP5 (insulin like growth factor binding protein 5)
- ABHD13 (abhydrolase domain containing 13)
- DENND5A (DENN domain containing 5A)
- CELSR3 (cadherin EGF LAG seven-pass G-type receptor 3)
- LOXL2 (lysyl oxidase like 2)
- ZNF544 (zinc finger protein 544)
- ZNF268 (zinc finger protein 268)
- CDA (cytidine deaminase)
- FLII (FLII actin remodeling protein)
- AZGP1 (alpha-2-glycoprotein 1, zinc-binding)
- MRPL20 (mitochondrial ribosomal protein L20)
- TSSC4 (tumor suppressing subtransferable candidate 4)
- CDC34 (cell division cycle 34, ubiquitin conjugating enzyme)
- FGD6 (FYVE, RhoGEF and PH domain containing 6)
- RNF6 (ring finger protein 6)
- PLD1 (phospholipase D1)
- MT1F (metallothionein 1F)
- MIB2 (MIB E3 ubiquitin protein ligase 2)
- CTSV (cathepsin V)
- CHST12 (carbohydrate sulfotransferase 12)
- ZBTB49 (zinc finger and BTB domain containing 49)
- ZFP1 (ZFP1 zinc finger protein)
- NUDT8 (nudix hydrolase 8)
- CTSB (cathepsin B)
- HSCB (HscB mitochondrial iron-sulfur cluster cochaperone)
- ZC3H12C (zinc finger CCCH-type containing 12C)
- SNAPC3 (small nuclear RNA activating complex polypeptide 3)
- PPOX (protoporphyrinogen oxidase)
- PTPRB (protein tyrosine phosphatase receptor type B)
- BCOR (BCL6 corepressor)
- WHR1 (winged helix repair factor 1)
- BIN1 (bridging integrator 1)
- KLC1 (kinesin light chain 1)
- TGFBR1 (transforming growth factor beta receptor 1)
- ENO1 (enolase 1)
- SBSN (suprabasin)
- ZNF362 (zinc finger protein 362)
- RITA1 (RBPJ interacting and tubulin associated 1)
- SS18L1 (SS18L1 subunit of BAF chromatin remodeling complex)
- SUGCT (succinyl-CoA:glutarate-CoA transferase)
- ZUP1 (zinc finger containing ubiquitin peptidase 1)
- SOX6 (SRY-box transcription factor 6)
- ILRUN (inflammation and lipid regulator with UBA-like and NBR1-like domains)
- FASTK (Fas activated serine/threonine kinase)
- IRAK2 (interleukin 1 receptor associated kinase 2)
- ETV6 (ETS variant transcription factor 6)
- PPP1R15B (protein phosphatase 1 regulatory subunit 15B)
- SLC30A1 (solute carrier family 30 member 1)
- ZNF92 (zinc finger protein 92)
- ZBTB33 (zinc finger and BTB domain containing 33)
- ARL6IP6 (ARF like GTPase 6 interacting protein 6)
- DMTF1 (cyclin D binding myb like transcription factor 1)
- VCF1 (VCP nuclear cofactor family member 1)
- CNTRL (centriolin)
- RNFT2 (ring finger protein, transmembrane 2)
- LRP6 (LDL receptor related protein 6)
- GOLGA1 (golgin A1)
- PIGH (phosphatidylinositol glycan anchor biosynthesis class H)

Down-regulated or lower (144):
- TATDN3 (TatD DNase domain containing 3)
- TMEM65 (transmembrane protein 65)
- UBE2Q2 (ubiquitin conjugating enzyme E2 Q2)
- SLC35E1 (solute carrier family 35 member E1)
- CASZ1 (castor zinc finger 1)
- TMEM208 (transmembrane protein 208)
- SELENOW (selenoprotein W)
- BCDIN3D (BCDIN3 domain containing RNA methyltransferase)
- ARID3B (AT-rich interaction domain 3B)
- TMTC2 (transmembrane O-mannosyltransferase targeting cadherins 2)
- ACTN3 (actinin alpha 3)
- LRFN4 (leucine rich repeat and fibronectin type III domain containing 4)
- RHOB (ras homolog family member B)
- MAN2C1 (mannosidase alpha class 2C member 1)
- ATP9B (ATPase phospholipid transporting 9B)
- UVRAG (UV radiation resistance associated)
- TMCC1 (transmembrane and coiled-coil domain family 1)
- PPP1R2 (protein phosphatase 1 regulatory inhibitor subunit 2)
- SRD5A3 (steroid 5 alpha-reductase 3)
- LARGE2 (LARGE xylosyl- and glucuronyltransferase 2)
- ZNF205 (zinc finger protein 205)
- CDCA3 (cell division cycle associated 3)
- REEP1 (receptor accessory protein 1)
- RASAL1 (RAS protein activator like 1)
- TMEM51 (transmembrane protein 51)
- PKLR (pyruvate kinase L/R)
- TIMM10B (translocase of inner mitochondrial membrane 10B)
- SNAP91 (synaptosome associated protein 91)
- CLDND1 (claudin domain containing 1)
- PTPN18 (protein tyrosine phosphatase non-receptor type 18)
- TRAPPC6B (trafficking protein particle complex subunit 6B)
- TRPM4 (transient receptor potential cation channel subfamily M member 4)
- RRAS2 (RAS related 2)
- TMPPE (transmembrane protein with metallophosphoesterase domain)
- CD82 (CD82 molecule)
- OIP5 (Opa interacting protein 5)
- NOC4L (nucleolar complex associated 4 homolog)
- ALG13 (ALG13 UDP-N-acetylglucosaminyltransferase subunit)
- DFFB (DNA fragmentation factor subunit beta)
- ATE1 (arginyltransferase 1)
- PIK3CD (phosphatidylinositol-4,5-bisphosphate 3-kinase catalytic subunit delta)
- DSCAML1 (DS cell adhesion molecule like 1)
- SLX4 (SLX4 structure-specific endonuclease subunit)
- SCNN1A (sodium channel epithelial 1 subunit alpha)
- BLOC1S2 (biogenesis of lysosomal organelles complex 1 subunit 2)
- DDX11 (DEAD/H-box helicase 11)
- ITPRIPL2 (ITPRIP like 2)
- RTN2 (reticulon 2)
- UBIAD1 (UbiA prenyltransferase domain containing 1)
- JMJD4 (jumonji domain containing 4)
- CBARP (CACN subunit beta associated regulatory protein)
- YPEL5 (yippee like 5)
- PAQR7 (progestin and adipoQ receptor family member 7)
- ZDHHC3 (zDHHC palmitoyltransferase 3)
- BRSK1 (BR serine/threonine kinase 1)
- CHST15 (carbohydrate sulfotransferase 15)
- DMWD (DM1 locus, WD repeat containing)
- HBA1 (hemoglobin subunit alpha 1)
- MED19 (mediator complex subunit 19)
- MRPL55 (mitochondrial ribosomal protein L55)
- PWWP2B (PWWP domain containing 2B)
- CNIH4 (cornichon family member 4)
- KPTN (kaptin, actin binding protein)
- JRKL (JRK like)
- CRYL1 (crystallin lambda 1)
- TACSTD2 (tumor associated calcium signal transducer 2)
- ASAP3 (ArfGAP with SH3 domain, ankyrin repeat and PH domain 3)
- ANXA6 (annexin A6)
- TMOD2 (tropomodulin 2)
- FLCN (folliculin)
- DAD1 (defender against cell death 1)
- FAM117A (family with sequence similarity 117 member A)
- ARSK (arylsulfatase family member K)
- HOXB9 (homeobox B9)
- ZCCHC24 (zinc finger CCHC-type containing 24)
- CYP1A1 (cytochrome P450 family 1 subfamily A member 1)
- PLEKHA8 (pleckstrin homology domain containing A8)
- VPS13D (vacuolar protein sorting 13 homolog D)
- PARPBP (PARP1 binding protein)
- SCYL3 (SCY1 like pseudokinase 3)
- KDELR3 (KDEL endoplasmic reticulum protein retention receptor 3)
- SIGMAR1 (sigma receptor chaperone 1)
- ARID5B (AT-rich interaction domain 5B)
- MIPOL1 (mirror-image polydactyly 1)
- LRRK2 (leucine rich repeat kinase 2)
- SLC38A12 (solute carrier family 38 member 12)
- INPP5K (inositol polyphosphate-5-phosphatase K)
- TNRC18 (trinucleotide repeat containing 18)
- APOBEC3D (apolipoprotein B mRNA editing enzyme catalytic subunit 3D)
- SIX5 (SIX homeobox 5)
- PXMP2 (peroxisomal membrane protein 2)
- CUX2 (cut like homeobox 2)
- TMEM260 (transmembrane protein 260)
- LRRK1 (leucine rich repeat kinase 1)
- PTMA (prothymosin alpha)
- COA1 (cytochrome c oxidase assembly factor 1)
- ATXN7L3 (ataxin 7 like 3)
- TMEM186 (transmembrane protein 186)
- SESTD1 (SEC14 and spectrin domain containing 1)
- HSPA1L (heat shock protein family A (Hsp70) member 1 like)
- FAM171B (family with sequence similarity 171 member B)
- SYDE1 (synapse defective Rho GTPase activating protein 1)
- SMIM26 (small integral membrane protein 26)
- GABPB2 (GA binding protein transcription factor subunit beta 2)
- SYBU (syntabulin)
- ST6GALNAC4 (ST6 N-acetylgalactosaminide alpha-2,6-sialyltransferase 4)
- CCDC170 (coiled-coil domain containing 170)
- OASL (2'-5'-oligoadenylate synthetase like)
- HSH2D (hematopoietic SH2 domain containing)
- MSMO1 (methylsterol monooxygenase 1)
- ZNF282 (zinc finger protein 282)
- ZDHHC12 (zDHHC palmitoyltransferase 12)
- MADD (MAP kinase activating death domain)
- PRMT6 (protein arginine methyltransferase 6)
- SLC12A8 (solute carrier family 12 member 8)
- SIAH1 (siah E3 ubiquitin protein ligase 1)
- ZNF496 (zinc finger protein 496)
- ARG2 (arginase 2)
- TTC21B (tetratricopeptide repeat domain 21B)
- ZNF608 (zinc finger protein 608)
- TDRD6 (tudor domain containing 6)
- ASTE1 (asteroid structure-specific endonuclease 1)
- TMEM161A (transmembrane protein 161A)
- ZFP37 (ZFP37 zinc finger protein)
- FBXL20 (F-box and leucine rich repeat protein 20)
- JPT1 (Jupiter microtubule associated homolog 1)
- SLC27A3 (solute carrier family 27 member 3)
- ABCD1 (ATP binding cassette subfamily D member 1)
- HKDC1 (hexokinase domain containing 1)
- ADSS1 (adenylosuccinate synthase 1)
- SPHK2 (sphingosine kinase 2)
- ULK1 (unc-51 like autophagy activating kinase 1)
- REX1BD (required for excision 1-B domain containing)
- ARL13B (ARF like GTPase 13B)
- TPGS2 (tubulin polyglutamylase complex subunit 2)
- FCHO1 (FCH and mu domain containing endocytic adaptor 1)
- CABLES2 (Cdk5 and Abl enzyme substrate 2)
- SGCB (sarcoglycan beta)
- SP4 (Sp4 transcription factor)
- ONECUT3 (one cut homeobox 3)
- CROCC2 (ciliary rootlet coiled-coil, rootletin family member 2)
- CNOT7 (CCR4-NOT transcription complex subunit 7)
- ZNF280B (zinc finger protein 280B)
- PLCD1 (phospholipase C delta 1)
